CPC012 HT29 6H-BRD-K54822214-10.0
Homo sapiens, Enrichr library LINCS L1000 Chem Pert

Set type: genes differentially expressed after treatment with a drug or compound
Resource: https://clue.io/

Up-regulated or higher (40):
- EN1 (engrailed homeobox 1)
- C5 (complement C5)
- CDH3 (cadherin 3)
- GRIK1 (glutamate ionotropic receptor kainate type subunit 1)
- ADH5 (alcohol dehydrogenase 5 (class III), chi polypeptide)
- TPM1 (tropomyosin 1)
- DLGAP4 (DLG associated protein 4)
- CA12 (carbonic anhydrase 12)
- ENSA (endosulfine alpha)
- AURKA (aurora kinase A)
- IL22RA1 (interleukin 22 receptor subunit alpha 1)
- ACSF2 (acyl-CoA synthetase family member 2)
- EPN2 (epsin 2)
- CPNE6 (copine 6)
- ENTREP3 (endosomal transmembrane epsin interactor 3)
- HBB (hemoglobin subunit beta)
- CASP10 (caspase 10)
- PLS1 (plastin 1)
- NOTCH1 (notch receptor 1)
- PRKAG2 (protein kinase AMP-activated non-catalytic subunit gamma 2)
- ARHGAP33 (Rho GTPase activating protein 33)
- RNASEH2A (ribonuclease H2 subunit A)
- CBFA2T2 (CBFA2/RUNX1 partner transcriptional co-repressor 2)
- ATP11B (ATPase phospholipid transporting 11B (putative))
- ASB4 (ankyrin repeat and SOCS box containing 4)
- SLC38A6 (solute carrier family 38 member 6)
- AKR1C2 (aldo-keto reductase family 1 member C2)
- CXCL11 (C-X-C motif chemokine ligand 11)
- CACYBP (calcyclin binding protein)
- CLEC7A (C-type lectin domain containing 7A)
- CNTN1 (contactin 1)
- SLC29A1 (solute carrier family 29 member 1 (Augustine blood group))
- SERPINB3 (serpin family B member 3)
- CCL25 (C-C motif chemokine ligand 25)
- RIMS2 (regulating synaptic membrane exocytosis 2)
- CCDC144A (coiled-coil domain containing 144A)
- DSG2 (desmoglein 2)
- RFX1 (regulatory factor X1)
- NOS3 (nitric oxide synthase 3)
- BATF (basic leucine zipper ATF-like transcription factor)

Down-regulated or lower (10):
- KYAT3 (kynurenine aminotransferase 3)
- NUDT21 (nudix hydrolase 21)
- DKK3 (dickkopf Wnt signaling pathway inhibitor 3)
- IQGAP1 (IQ motif containing GTPase activating protein 1)
- CLDN18 (claudin 18)
- RECK (reversion inducing cysteine rich protein with kazal motifs)
- MIF (macrophage migration inhibitory factor)
- ARHGAP35 (Rho GTPase activating protein 35)
- AP3S2 (adaptor related protein complex 3 subunit sigma 2)
- LHFPL6 (LHFPL tetraspan subfamily member 6)
